Gene set: BRD-K63511615_-666_HT29_6.0_h_10.0_um
Species: Homo sapiens
Database: Harmonizome dataset LINCS L1000 CMAP Signatures of Differentially Expressed Genes for Small Molecules
Set type: small molecule perturbation
Association: gene-small molecule associations by differential expression of gene following small molecule perturbation
Measurement: gene expression by L1000 assay

Increased expression (14):
IGHM, HLA-DQA1, SCGB1D2, JCHAIN, IGL, GUSBP11, TFAP2A, 1060P11.3, RARRES2, CHMP4A, STC2, MME, SCG5, PLIN2

Decreased expression (17):
- AHNAK (AHNAK nucleoprotein)
- CAST (calpastatin)
- ELK3 (ETS transcription factor ELK3)
- FOSB (FosB proto-oncogene, AP-1 transcription factor subunit)
- GPX2 (glutathione peroxidase 2)
- LDLR (low density lipoprotein receptor)
- PHLDA1 (pleckstrin homology like domain family A member 1)
- PKM (pyruvate kinase M1/2)
- PODXL (podocalyxin like)
- PPARG (peroxisome proliferator activated receptor gamma)
- PROM1 (prominin 1)
- PTGS2 (prostaglandin-endoperoxide synthase 2)
- RHOBTB3 (Rho related BTB domain containing 3)
- SET (SET nuclear proto-oncogene)
- TIPARP (TCDD inducible poly(ADP-ribose) polymerase)
- TSPAN3 (tetraspanin 3)
- UBR7 (ubiquitin protein ligase E3 component n-recognin 7)
